Organism: Homo sapiens
Source: Enrichr library LINCS L1000 Chem Pert
Set type: genes differentially expressed after treatment with a drug or compound
Resource: https://clue.io/

Up-regulated or higher (71):
- AASS (aminoadipate-semialdehyde synthase)
- ABCA1 (ATP binding cassette subfamily A member 1)
- ABCA4 (ATP binding cassette subfamily A member 4)
- ACOX1 (acyl-CoA oxidase 1)
- ACTL7A (actin like 7A)
- AKAP13 (A-kinase anchoring protein 13)
- ALDOB (aldolase, fructose-bisphosphate B)
- ANKRD12 (ankyrin repeat domain 12)
- ATP13A1 (ATPase 13A1)
- ATP2A3 (ATPase sarcoplasmic/endoplasmic reticulum Ca2+ transporting 3)
- BIRC3 (baculoviral IAP repeat containing 3)
- CASKIN2 (CASK interacting protein 2)
- CCL25 (C-C motif chemokine ligand 25)
- CD81 (CD81 molecule)
- CDHR1 (cadherin related family member 1)
- CEP104 (centrosomal protein 104)
- CEP97 (centrosomal protein 97)
- CLN3 (CLN3 lysosomal/endosomal transmembrane protein, battenin)
- CYP2W1 (cytochrome P450 family 2 subfamily W member 1)
- DICER1 (dicer 1, ribonuclease III)
- DIPK2B (divergent protein kinase domain 2B)
- ECD (ecdysoneless cell cycle regulator)
- EP300 (EP300 lysine acetyltransferase)
- EPS8 (EGFR pathway substrate 8, signaling adaptor)
- ERGIC3 (ERGIC and golgi 3)
- FAM234B (family with sequence similarity 234 member B)
- FN1 (fibronectin 1)
- GABRB3 (gamma-aminobutyric acid type A receptor subunit beta3)
- GFAP (glial fibrillary acidic protein)
- GPR22 (G protein-coupled receptor 22)
- HDC (histidine decarboxylase)
- HEMK1 (HemK methyltransferase 1, mitochondrial release factors N(5)-glutamine)
- HHLA1 (HHLA1 neighbor of OC90)
- HNF4G (hepatocyte nuclear factor 4 gamma)
- HSP90B1 (heat shock protein 90 beta family member 1)
- HSPH1 (heat shock protein family H (Hsp110) member 1)
- IGFBP1 (insulin like growth factor binding protein 1)
- IGHM (immunoglobulin heavy constant mu)
- IL16 (interleukin 16)
- INTS9 (integrator complex subunit 9)
- ITGA10 (integrin subunit alpha 10)
- ITGB3 (integrin subunit beta 3)
- KDM3A (lysine demethylase 3A)
- KIF18B (kinesin family member 18B)
- KRT31 (keratin 31)
- MAP2K2 (mitogen-activated protein kinase kinase 2)
- MBNL2 (muscleblind like splicing regulator 2)
- MEIS3P1 (Meis homeobox 3 pseudogene 1)
- MELK (maternal embryonic leucine zipper kinase)
- MTMR7 (myotubularin related protein 7)
- NBR1 (NBR1 autophagy cargo receptor)
- NCR3 (natural cytotoxicity triggering receptor 3)
- NPBWR2 (neuropeptides B and W receptor 2)
- NR2F6 (nuclear receptor subfamily 2 group F member 6)
- PMP22 (peripheral myelin protein 22)
- PMPCA (peptidase, mitochondrial processing subunit alpha)
- PNLIPRP2 (pancreatic lipase related protein 2 (gene/pseudogene))
- PTK2B (protein tyrosine kinase 2 beta)
- RARB (retinoic acid receptor beta)
- RNF34 (ring finger protein 34)
- ST3GAL6 (ST3 beta-galactoside alpha-2,3-sialyltransferase 6)
- SYNGR3 (synaptogyrin 3)
- TCTN1 (tectonic family member 1)
- TMEM258 (transmembrane protein 258)
- TRAPPC3 (trafficking protein particle complex subunit 3)
- ZNF586 (zinc finger protein 586)
- ZNHIT6 (zinc finger HIT-type containing 6)
- ZWILCH (zwilch kinetochore protein)
- ZWINT (ZW10 interacting kinetochore protein)
- ZXDB (zinc finger X-linked duplicated B)
- ZXDC (ZXD family zinc finger C)

Down-regulated or lower (21):
AGPAT1, ANO10, ARHGAP28, ATG12, BATF, CA12, CCDC181, CHRNA3, CIB2, CNOT4, CNTFR, CYP2R1, DDR1, DKFZP434A062, DPYD, FGA, KCNJ16, MTHFD2, NUP93, RPP38, ZNF79

Gene set: CPC004 HA1E 6H-inca-6-10.0
